Organism: Homo sapiens
Source: CM4AI KOLF21J CRISPRi Gene Perturbation Atlas, Harmonizome

Up-regulated genes (242):
GRK7, ZBTB8A, GC, RPEL1, KCNN4, ISM2, CATSPER1, MBLAC1, PCDHA11, PYCR3, ZBBX, MAP6, RGS8, C8orf76, TAS1R1, SRCAP, CCR9, RP1, KLF1, ZNF549, NMBR, MFSD6L, GPRC5A, CD8B, VSTM2L,
FGF10, ZNF32, GOLGA8K, UNC45B, SLC16A11, CCDC92, C1QL4, PSTPIP1, CLCA2, TNNI1, CYP26C1, FOXN4, PRR4, PCDHA5, CCR6, PLEKHH3, H3C13, ZNF771, IL33, MSL3, HCRTR2, CRYBB3, C10orf67, GSTT2B, SPINT4,
C1orf162, MAP7, RGPD4, HBA2, IL6R, CNDP1, OR2A5, PLXNB3, FRMPD2, CRHR1, UNC80, SYAP1, DPH7, AQP7, TGM6, HEPACAM, GPR37, GLT8D2, CD180, CRYGA, PRAP1, LRRIQ3, HAPLN2, C1orf52, NRN1,
SPRR2F, CYP4X1, BEST1, ATP1A4, ANKLE2, TRIM17, NUTM2A, LKAAEAR1, PARP3, SPATC1, ACSS3, PRELID1, RGPD2, MUSK, PRSS38, PLEKHS1, ACTL8, TMEM190, TMSB15B, BMP8B, CD209, CRACDL, RAG1, SLC51B, GRK4,
BLNK, C11orf86, TRPC7, DUOX1, HBZ, TNMD, CNR2, ZNF593OS, SMCO4, NPIPB7, SPATS1, A1CF, C6orf163, ZNF324B, PIWIL1, ALDH3B1, CDHR1, OTOF, CCDC38, BTNL8, TRIM8, NPAS4, TECTA, C11orf16, AHSG,
ADAMTSL5, CCDC17, AKNAD1, SRSF11, SELL, CLDN5, SERPINA5, NOG, PXT1, MB, LRRC45, IGFL4, ARMC12, PLCXD3, GET4, BAG5, RASSF6, ZNF804B, C2orf72, CHRNB2, LRP2, NLRC4, SFTA2, TRIM6, ELFN2,
ANKRD22, MID2, GLB1L, CTSF, ST3GAL2, GRIK5, MFAP4, IL2RA, OPRL1, ZNF441, TRAFD1, FKTN, NR0B1, ARHGAP15, CPM, RASD2, MAGIX, FABP12, AXDND1, ME3, YIPF7, DAB2, IRX4, RANBP3L, PTGS2,
CES5A, RPE65, LRRC25, DNAAF8, FAM107A, LAMB2, BPIFC, AKAP3, KCNE2, EPX, LY6G5C, ADAM22, CPO, SPMIP9, MLIP, SPMIP2, UPK3A, KCNRG, DHFR2, TAS1R2, EXTL1, CWC25, ARHGAP32, GSDMB, BEND7,
KCNK4, BTG4, UBAC1, RPS27L, RBM22, DNAJC5B, ZFP92, CLCNKB, FNDC9, NAT1, CDK4, ATP1A3, MEN1, CSF3R, ZKSCAN8, BANF2, GIPC1, BRSK1, GFY, FOXJ1, HERC5, GATA3, CPNE4, UQCC3, SBSN,
MELTF, CACNA1C, BCL2L15, FNDC4, VAV1, COMMD3, BUD31, SMIM22, CSF1R, MST1, VCX3A, UGT1A8, PGPEP1L, IRX1, SPINT3, PLPP4, AMER3

Silenced gene: CCNG1
